Gentamicin-267 mg/kg in Corn Oil-Rat-Liver-5d
Rattus norvegicus, Enrichr library DrugMatrix

Set type: genes differentially expressed in rat or human cells and tissues after a compound
Resource: https://ntp.niehs.nih.gov/drugmatrix/

Up-regulated or higher (302):
Abcc2, Abhd14b, Abhd17c, Abhd2, Abhd8, Acox1, Acp2, Acsl4, Acss2, Acta2, Adamts1, Adh1c, Adora3, Adrm1, Adtrp, Ahcy, Aif1, Akr1d1, Amacr, Ang, Apoa2, Apoa5, Apoc1, Arf4, Arf5,
Aspg, Tat, Atf3, Atp1b1, Atp5mc2, Atp5mc3, Atp6ap2, Avpr1a, Azgp1, Baat, Bri3, Bsg, Btg2, C1h19orf12, C1qa, C1qb, C1qc, C2, C4bpa, C4bpb, C9, Ca3, Ca5a, Capn15, Cbs,
Ccl5, Ccl6, Cd302, Cd53, Cd74, Cdc42ep4, Cdh1, Cdo1, Cebpa, Cela1, Cept1, Cfi, Cfl1, Chka, Chst10, Clcn1, Cldn3, Clec4f, Clpx, Clu, Cops9, Cp, Cpq, Creg1, Csrp1,
Ctla2a, Ctsc, Ctsd, Ctsl, Ctss, Cxcl9, Cyb5a, Cyp1a2, Cyp2a2, Cyp2c22, Cyp2e1, Cyp3a23-3a1, Cyp7a1, Dcxr, Ddhd1, Dennd5a, Depp1, Dgat2, Dhtkd1, Dmgdh, Dpyd, Dstn, Dusp7, Ebp, Ece1,
Eci3, Emc3, Enc1, Ephx2, Fads1, Fbxo7, Fcgr3a, Fcgrt, Fcna, Fkbp1a, Fmo5, Fth1, Fzd5, G6pc1, Gabarap, Gck, Gjb1, Glod5, Gls2, Gnmt, Gpnmb, Grn, H1f0, Hand1, Hao2,
Havcr1, Hck, Helz2, Herpud1, HIAT1, HIST1H4B, Hmga2, Hmgcr, Hmgcs1, Hmox1, Hp, Hprt1, Hsd17b6, HSD3B, Hspb8, Ibsp, Icam1, Id2, Idi1, Ifit1, Ifngr1, Ifrd1, Igfbp3, Inhbe, Inpp5d,
Insig2, Irf7, Itih3, Klf6, Klf9, Klhl22, Pnp, Klkb1, Kti12, Kynu, Lgals3, Lgals3bp, Litaf, LOC100910973, LOC498277, Lsr, Lurap1l, Ly86, Lyve1, Mafb, Maob, Map2k5, Mapk6, Mgat1, Mgat3,
Minpp1, Mmp2, Msmo1, Mtarc1, Ndel1, Net1, Nfe2l2, Nherf1, Ninj1, Nit2, Nlgn2, Npc2, Nptxr, Nr1h4, Nr3c1, Nsdhl, Nudt4, Oaf, Oas1k, Orm1, P2ry2, P4hb, Pabir1, Papss2, Pawr,
Pbld1, Pccb, Pck1, Pcyt1a, Pdia3, Pdia5, Pdk4, Pecr, Per1, Pgam1, Phlda3, Pkdcc, Plac8, Plbd2, Plg, Pnrc1, Popdc2, Ppif, Psmb10, Psmb9, Psmd2, Psme1, Psme2, Pttg1ip, Rab38,
Rack1, Rapgef5, Rbp1, Rcl1, Retreg1, RGD1309362, RGD1565157, Rnf114, Rpl10, Rpl6, RT1-Da, RT1-DMb, Sar1b, Sc5d, Scarb1, Scn4a, Sds, Secisbp2l, Selenof, Selenop, Selenow, Sephs2, Serpina10, Serpina11, Serpina3c,
Serpina3n, Serpinb9, Serpind1, Serping1, Sert1, Sesn1, Shb, Skap2, Slc19a2, Slc25a10, Slc25a25, Slc38a2, Slc38a3, Slc3a2, Smad5, Smim14, Smpd1, Snx3, Spp2, Srd5a1, Stac3, Stat1, Stx18, Sub1, Sult1a1,
SULT1C1, Sult1e1, Swi5, Tacr1, Tagln2, Tfrc, Tm4sf4, Tmt1a, Tnf, Tob2, Tprg1l, Trak2, Trim5, Tsc22d1, Tsc22d3, Txn1, Tyrobp, Ube2b, Ube2l6, Usp18, Usp5, Vmp1, Vps51, Xylb, Zfp189,
Zfp36, Znrf1

Down-regulated or lower (298):
Mrpl15, Fasn, Asic3, Rbis, Itpa, LOC100125365, Atp5f1a, Canx, Mrps35, Manf, Csad, Osgin1, Pklr, Urah, Bckdhb, Rnls, Acadl, Alad, Lrp1, Comt, Zfp36l1, F5, Mgat2, Rps3a, Fbp1,
Rps8, RGD1564906, Lman1, Tmem14c, Sec23b, CES5, Ptgr1, Alas2, Cpn1, Pon1, Rpl23, Fads2, Hsd3b7, Kdelr1, Ethe1, Hal, Pah, Rps6, Mrpl42, Akr7a3, Acaa1b, Tpt1, Prdx1, Mrfap1, Adi1,
Trap1, Rps10, Lhpp, Hspe1, Psme4, Hrg, Fkbp11, Scp2, Rps20, Gckr, Rnf10, Hspa5, Stt3b, Fabp7, Micos10, Ugt2b15, Churc1, Ugp2, Uqcrc2, Enpp1, Lamtor2, Pgap6, Xpo7, Abcc6, Mrpl53,
Nfib, Naxd, Gstm1, Gsta3, Ergic1, Cfap20, As3mt, Prg2, Anp32a, Cope, Sptbn1, Pfdn5, Psma4, Tmed7, Prlr, Ddx1, Nupr1, Hsd17b2, Cdv3l1, Nap1l4, Acly, Pemt, Akr1c14, Yipf1, Anapc11, A2m,
Ndufb8, Psmg1, Fetub, Phb2, Uqcrh, Serp1, Rpl12, Reln, Wfdc2, Rps19, Shmt2, Apoa1, Nudt7, Ltbp4, Khk, Atp5po, Msrb1, G0s2, Guk1, Serpini2, C3, Gstt3, Decr1, Cpa1, Gadd45gip1,
Cnot8, Cmbl, Cavin3, Mat2b, Ubqln1, Atp5mc1, Fbxo9, S100a9, Cox5a, Wbp2, Sccpdh, Cox7a2l, Psmb4, Ldha, Auh, Tcp1, Gfm1, Alb, Sdf4, Nr0b2, Dab2ip, Tubb4b, Ndufa5, Mpc1, Carhsp1,
Pxmp4, Tmem150a, Apoe, Prodh2, Pdk1, Mtch2, Tmed9, Rnps1, Enpp3, Prelid1, Hacl1, Fam98a, Rpl29, Eif5b-ps1, Sod1, Nomo1, Mrpl30, Bola1, Kdelr2, Psmb3, Tsku, Abcb11, RGD1561181, Jade1, Haao,
Vkorc1, Mrpl28, Katnbl1, Rps15, C18h18orf32, Shfl, Mrps7, Nit1, Glul, Ndufa3, Pfkfb1, Reep6, Rpl39, Ehhadh, Crot, Ammecr1l, Atp5f1c, Fgb, Calm2, F10, Slc10a1, Spcs3, Bnip3l, Tbca, Prkd3,
Tmem205, Luc7l2, Samm50, Hectd1, Ldhal1, Dhrs1, Prdx4, Babam2, Slc39a4, Lypla1, Ebpl, Btf3, Alcam, Irak1, Gars1, Tmpo, Pacc1, Atp5f1d, Gc, Mrps33, Slc6a13, C5l1, Acadm, Cpb2, Sult2a1,
LOC366772, Prph, Etfb, Tsen34, Grhpr, Cyp2c6, Copb2, Acaca, Coa5, Hmgn1, Pxmp2, Vamp4, Pgrmc1, Gsta2, Ephx1, Tnfrsf9, Srsf5, Eef1b2, Mdh2, Cisd3, Eif5, Zfand6, UGT1A6, Ssna1, Sdhb,
Nme2, Ddc, Eif2s1, Bkgd, Mgat4b, Atp5mf, Eif4g2, Abi1, Rmnd5a, Cox7b, Mcee, Akr1a1, Gbe1, Mrpl16, Ppa1, Son, Cxcl1, Rpl32, Sparc, Fahd2a, Cyp2c11, Hadh, Usp38, Mif, Slc22a7,
LOC685548, Retsat, Acadvl, Perp, Mrps16, Rarres2, Psmd4, Cisd1, Cyp2f4, Rps11, Mgst1, Cycs, Tln2, Rida, Rps17, Upb1, Tmcc2, Ndufv2, Fabp1, Cyp3a18, Mgmt, Mrps23
